Gene set: Aging-Exacerbated Demyelinating Microglia-Derived Alleviation GSE129000 1
Species: Mus musculus
Database: Enrichr library RNAseq Automatic GEO Signatures Mouse
Study: GSE129000
Set type: genes differentially expressed between conditions of a GEO RNA-seq study

Up-regulated or higher (248):
Aacs Abhd17b Abhd5 Acsl3 Acss2 Adam17 Agpat5 Ak1 Ankrd9 Anks1b Apcdd1 Aqp4 Arf1 Ascl1 Atxn7l3b B3gnt2 BC048546 Bgn Bnip1 Bpnt2 Bri3bp Brwd3 Btbd17 Ca8 Cacna1b
Cadm4 Ccna2 Cd300e Cd81 Cdca7l Celsr1 Cers2 Cfl2 Chst2 Ciart Cilk1 Ckap2l Cldn11 Cldnd1 Clgn Cmpk1 Cnksr3 Cntfr Col4a2 Col5a2 Cphx1 Ctbp1 Ctps1 Cyp26b1 Cyp51
Dcx Dennd5a Desi1 Dgat2 Dhcr24 Dhcr7 Dlc1 Dmrt2 Dmrta1 Dnah8 Dner Dnmt3a E2f4 E2f8 Efna2 Elovl1 Elovl6 Emilin2 Enho Enpp6 Erc2 Erg28 Fa2h Fam131c Fam234b
Fam43a Far1 Fdps Fkbp1a Fntb Fyn Gal3st1 Galnt13 Galnt14 Gapdh-ps16 Gjc3 Gltp GM20721 GM43738 Gnb2 Gnb4 Gng12 Gng8 Gpr165 Gpr17 Gpr85 Gramd2a Grm5 Gsn H1f2
H2bc27 H3c14 Hmgcr Hmgcs1 Hsd17b7 Idh1 Idi1 Igsf1 Insig1 Itgb1 Kbtbd11 Kcnab3 Kcne5 Kif19a Klhl5 Ldlr Lhfpl3 Lix1 Lrrtm2 Lss Mal Man1a Maneal Mansc4 Marcks
Marcksl1 Masp1 Mb21d2 Melk Mettl4 Mex3b Mex3d Mgll Mid1ip1 Miga2 Mmd2 Mmgt1 Mmp15 Mog Msmo1 Mvd Mvk Mycl Ncan Nectin1 Neu4 Nfatc2ip Nid1 Nkiras2 Cnp
Nr1d1 Nrep Ntsr2 Nudt11 Omg Opalin Pank1 Pank3 Pcdhb10 Pcyt2 Peds1 Peg12 Pgk1-rs7 Pigq Pkdcc Plekha1 Plp1 Pmp2 Polr2d Mbp Prickle1 Prr18 Ptn Ptp4a1 Rab33a
Rab7b Rap1a Rap2a Rasgef1b Rassf10 Reep3 Rims4 Rnf122 Rras2 Sack1d Sc5d Scd1 Secisbp2l Sema5a Serinc5 Serpinh1 Sertm1 Sgms2 Sgo2a Sh3gl3 Sh3rf3 Shisal1 Shroom2 Slc1a1 Slc22a23
Slc25a1 Slc6a9 Slc7a5 Smim1 Snca Acat2 Sqle Srcin1 Srd5a1 Stard4 Stx2 Synpr Tac1 Taf7 Tenm4 Tesk2 Tet3 Tlcd1 Tlcd3a Tm7sf2 Tmeff2 Tmem117 Tmem163 Tmem254 Tmem38a
Tmem40 Tmem63b Tmem97 Traf4 Tshb Tspan15 Tspan2 Ttc39c Ube2g1 Ubl3 Ugt8a Uhrf1 Usp51 Usp6nl Ust Uts2 Vamp3 Vhl Vmp1 Xxylt1 Zdhhc2 Zfp41 Zfp518b

Down-regulated or lower (250):
A2m, Pheta2, Gm4294, Zscan22, C3ar1, Clec2d, Ftl1, Mpeg1, Bcl2, Ptafr, Gpr34, Spock1, Rpl31-ps8, Paqr6, Etnppl, Tgm2, Liph, Aox1, Coro1a, Gm5620, Il1a, Tmt1a, Ly86, Arl5c, Plekhm2,
Dock8, Casp12, Pbxip1, Pxdn, Galnt12, Grn, Apoc2, Havcr2, Apoe, BC026585, Ctsz, Csf3r, F13a1, Prkag3, S100a1, Rgs1, Cd274, Tlr2, Ifi204, Ephb1, Ptprb, Ccl4, Rpl17-ps5, Cfh, Rorc,
Pnpla7, Jag2, Arhgap30, Cd74, Art3, Hk3, Nbeal1, Unc13c, Zbp1, Flt1, C4b, P2ry6, Mphosph10, Ftl2-ps, Tulp3, Mlxipl, Hnrnph3, Sox9, Col23a1, Rpl31, Rps6, Psmb8, Lilrb4b, Kif5a, Tm4sf1,
Clec12a, Chchd10, Fxyd1, Crygn, Depdc7, Slc50a1, Arhgap15, Iigp1c, Aim2, Stox2, Apela, Naa12, Rpl38, Ctxn3, Gm4929, RP24-77E13.4, Fcrl1, Oas1a, Vegfb, Pald1, Cyp1b1, Cybb, Calb1, Clec7a, Slu7,
Plekha7, Il33, Irf8, Lpl, Cmya5, Cp, Ofd1, Cyp2e1, Tyrobp, Ppfibp2, H2-Q6, Ccn1, Aebp1, Prelp, Ctnna1, Ccl2, Trim7, Plekha5, Cyth4, Rbms2, Lilrb4a, Zbtb42, Msr1, Kif5c, Tsc1,
Eapp, Gch1, Renbp, Tlr7, Casp1, Crebrf, Acsf2, Fmo2, Fos, Xdh, Wfdc17, Rbm28, Etv1, Fgl2, Amotl1, Tent5c, Plin4, Vgll4, Serpind1, Dock2, Xaf1, Psmc5, Zfp217, Hagh, Uap1l1,
C3, Gm7536, Fth1, Tnip2, Sorbs1, Slc16a3, Aass, Ptpn6, Serpina3n, Fkbp2, Greb1, Ctss, Ctxnd1, Kmt2e, Ctsh, Cpt1b, Ccne1, Selenom, Gipr, Nenf, Stat6, Slamf9, Atf3, RP23-296K6.1, Galnt15,
Synpo, Capg, Cd48, P4ha3, Rassf3, Lyz2, Il1rn, Tlr13, Amy1, Nqo1, Mgst1, Vim, Ahnak, Plekhh2, Adam11, Lcp2, Cbs, Slc9b2, Lair1, H2-K1, Plek, AC149090.1, Kif1c, Cyb5r2, Cry2,
Rflnb, Sall4, Lhx6, Col16a1, Ptprc, Phkg1, H2-Q4, Dnase2a, AW822252, Prtg, Lgals3, Itgb5, Cfap96, Tmem81, Skap2, Btg3, Ggta1, 2200002D01Rik, Nubp2, Hfe, Ccdc63, Ddit4l, H2-Q7, Nes, Bhlhe41,
Ly9, Gstm1, Clic5, Postn, Nsun5, Cxcl10, Cyp4f13, Synpo2, Gm20482, Map3k5, Slc44a3, Hexb, Pdcd1, Tmem243, Ifi211, Rps3, Tgtp2, Abca8a, Chdh, Myof, Piwil2, Pcdhga2, Igf1r, Cbx7, Sp100
